Organism: Homo sapiens
Source: DSigDB
Evidence: expression signature from Connectivity Map microarrays

Down in MCF7 cells (2):
CYP1B1, TAF9B

Down in PC3 cells (6):
YWHAE, MAT2A, PLK1, BUB1, MET, CYP1B1

Up in PC3 cells (3):
- LINC00273 (long independently transcribed non-coding RNA 273)
- HNRNPD (heterogeneous nuclear ribonucleoprotein D)
- DSC2 (desmocollin 2)

Compound: PNU-0230031
